# CRCGN010_HEPG2_24H:G08

Organism: Homo sapiens
Source: Harmonizome dataset Carcinogenome Chemical Perturbation Carcinogenicity Signatures
Set type: small molecule perturbation
Association: gene-small molecule perturbation associations by differential expression of gene following small molecule perturbation
Measurement: gene expression by L1000 assay

phenyl-b-naphthylamine 19.9 um perturbation at 24 h in HEPG2 (Carcinogenome)

Increased expression (37):
NOTCH1, NUDT9, GSTZ1, TXNRD1, UGDH, NOSIP, HMOX1, ABCC5, SFTPB, CIAO3, CCL2, GPER1, PRKCQ, CHMP6, ABCB6, POLE2, AMDHD2, RRS1, UBQLN2, HDGFL3, STIMATE, MAP7, PEX11A, MTERF3, VGLL4,
DIPK1A, STXBP2, NENF, VAT1, SERHL2, SRSF8, PRR15L, GNG4, MYC, KEAP1, PHKA1, LCK

Decreased expression (33):
DNM1L, HSD17B11, LDHD, CCNB2, ZNF586, ST6GALNAC2, CASP7, THAP11, NGRN, CDKN1B, PEG10, VDAC1, CNDP2, CD320, CDC25B, PCNA, USP6NL, FAIM, TSEN2, EXT1, TARBP1, SUPV3L1, OXA1L, RPS5, TLE1,
CPSF4, SESN1, TOR1A, MAPK13, TCTN1, TES, YARS2, PPP2R5E
